Gene list: BB-82-TP51_10uM
Species: Homo sapiens
Database: Harmonizome dataset NIBR DRUG-seq U2OS MoA Box Gene Expression Profiles
Description: Dose=10uM, Tegobuvir (Novartis, 23649154)
Link: https://pubchem.ncbi.nlm.nih.gov/compound/23649154
Set type: drug perturbation
Association: gene-drug perturbation associations by differential expression of gene following drug perturbation
Measurement: gene expression by RNA-seq

Increased expression (95):
- FAU (FAU ubiquitin like and ribosomal protein S30 fusion)
- ROMO1 (reactive oxygen species modulator 1)
- UBC (ubiquitin C)
- MYL12B (myosin light chain 12B)
- RPL37A (ribosomal protein L37a)
- RPLP1 (ribosomal protein lateral stalk subunit P1)
- S100A6 (S100 calcium binding protein A6)
- RPL38 (ribosomal protein L38)
- RPS27 (ribosomal protein S27)
- RPL18A (ribosomal protein L18a)
- C19orf33 (chromosome 19 open reading frame 33)
- SSR4 (signal sequence receptor subunit 4)
- COX8A (cytochrome c oxidase subunit 8A)
- S100A2 (S100 calcium binding protein A2)
- RPS15 (ribosomal protein S15)
- NDUFA3 (NADH:ubiquinone oxidoreductase subunit A3)
- SNRPD2 (small nuclear ribonucleoprotein D2 polypeptide)
- TMEM258 (transmembrane protein 258)
- MT1E (metallothionein 1E)
- RPS29 (ribosomal protein S29)
- GSTP1 (glutathione S-transferase pi 1)
- PSMB6 (proteasome 20S subunit beta 6)
- RPS19 (ribosomal protein S19)
- NDUFA11 (NADH:ubiquinone oxidoreductase subunit A11)
- NME1 (NME/NM23 nucleoside diphosphate kinase 1)
- SERPINA6 (serpin family A member 6)
- UBA52 (ubiquitin A-52 residue ribosomal protein fusion product 1)
- UQCR11 (ubiquinol-cytochrome c reductase, complex III subunit XI)
- ATP6V0B (ATPase H+ transporting V0 subunit b)
- RPL28 (ribosomal protein L28)
- RPL35A (ribosomal protein L35a)
- RPLP2 (ribosomal protein lateral stalk subunit P2)
- RPS3 (ribosomal protein S3)
- RPS21 (ribosomal protein S21)
- COX6B1 (cytochrome c oxidase subunit 6B1)
- POLR2L (RNA polymerase II, I and III subunit L)
- RPS14 (ribosomal protein S14)
- BLVRB (biliverdin reductase B)
- MYL2 (myosin light chain 2)
- MRPL52 (mitochondrial ribosomal protein L52)
- NDUFB10 (NADH:ubiquinone oxidoreductase subunit B10)
- MYDGF (myeloid derived growth factor)
- IFITM3 (interferon induced transmembrane protein 3)
- CHURC1-FNTB (CHURC1-FNTB readthrough)
- NDUFA9 (NADH:ubiquinone oxidoreductase subunit A9)
- S100A9 (S100 calcium binding protein A9)
- DNPH1 (2'-deoxynucleoside 5'-phosphate N-hydrolase 1)
- KISS1 (KiSS-1 metastasis suppressor)
- ATP5MF (ATP synthase membrane subunit f)
- CRYAB (crystallin alpha B)
- MZT2B (mitotic spindle organizing protein 2B)
- RPL31 (ribosomal protein L31)
- HSPA8 (heat shock protein family A (Hsp70) member 8)
- POLR2F (RNA polymerase II, I and III subunit F)
- RPS5 (ribosomal protein S5)
- MTLN (mitoregulin)
- COX5B (cytochrome c oxidase subunit 5B)
- ATOX1 (antioxidant 1 copper chaperone)
- SELENOW (selenoprotein W)
- LGALS1 (galectin 1)
- PSMB3 (proteasome 20S subunit beta 3)
- TMBIM6 (transmembrane BAX inhibitor motif containing 6)
- COMMD4 (COMM domain containing 4)
- UQCR10 (ubiquinol-cytochrome c reductase, complex III subunit X)
- RBM38 (RNA binding motif protein 38)
- NDUFA2 (NADH:ubiquinone oxidoreductase subunit A2)
- OST4 (oligosaccharyltransferase complex subunit 4, non-catalytic)
- RPL37 (ribosomal protein L37)
- TMEM256 (transmembrane protein 256)
- SNRPB (small nuclear ribonucleoprotein polypeptides B and B1)
- NHP2 (NHP2 ribonucleoprotein)
- GADD45GIP1 (GADD45G interacting protein 1)
- ALPL (alkaline phosphatase, biomineralization associated)
- OAZ1 (ornithine decarboxylase antizyme 1)
- PRDX5 (peroxiredoxin 5)
- RPS10 (ribosomal protein S10)
- CD81 (CD81 molecule)
- MLF2 (myeloid leukemia factor 2)
- SNU13 (small nuclear ribonucleoprotein 13)
- CLIC1 (CLIC family member 1)
- RPL41 (ribosomal protein L41)
- YIF1A (Yip1 interacting factor homolog A, membrane trafficking protein)
- YIF1B (Yip1 interacting factor homolog B, membrane trafficking protein)
- UROD (uroporphyrinogen decarboxylase)
- MRPL14 (mitochondrial ribosomal protein L14)
- POLR2G (RNA polymerase II subunit G)
- ISG15 (ISG15 ubiquitin like modifier)
- IL18 (interleukin 18)
- KRT17 (keratin 17)
- NAA38 (N-alpha-acetyltransferase 38, NatC auxiliary subunit)
- LMNA (lamin A/C)
- RPS9 (ribosomal protein S9)
- MZT2A (mitotic spindle organizing protein 2A)
- CIAO2B (cytosolic iron-sulfur assembly component 2B)
- MRPL13 (mitochondrial ribosomal protein L13)

Decreased expression (40):
- MYL6 (myosin light chain 6)
- NFKBIA (NFKB inhibitor alpha)
- PKM (pyruvate kinase M1/2)
- RRM2 (ribonucleotide reductase regulatory subunit M2)
- MCM3 (minichromosome maintenance complex component 3)
- POTEF (POTE ankyrin domain family member F)
- INTS4 (integrator complex subunit 4)
- RXYLT1 (ribitol xylosyltransferase 1)
- HNRNPD (heterogeneous nuclear ribonucleoprotein D)
- RPL4 (ribosomal protein L4)
- DNMT1 (DNA methyltransferase 1)
- RPL3 (ribosomal protein L3)
- PPM1G (protein phosphatase, Mg2+/Mn2+ dependent 1G)
- RBPJ (recombination signal binding protein for immunoglobulin kappa J region)
- CENPF (centromere protein F)
- SF3B6 (splicing factor 3b subunit 6)
- HNRNPAB (heterogeneous nuclear ribonucleoprotein A/B)
- DDB2 (damage specific DNA binding protein 2)
- DHRS2 (dehydrogenase/reductase 2)
- HNRNPA2B1 (heterogeneous nuclear ribonucleoprotein A2/B1)
- EIF3B (eukaryotic translation initiation factor 3 subunit B)
- ARF6 (ARF GTPase 6)
- HSPA1A (heat shock protein family A (Hsp70) member 1A)
- MEPCE (methylphosphate capping enzyme)
- CBX1 (chromobox 1)
- SRP14 (signal recognition particle 14)
- KPNB1 (karyopherin subunit beta 1)
- MAGEA3 (MAGE family member A3)
- LRRC37B (leucine rich repeat containing 37B)
- MAGED1 (MAGE family member D1)
- ANLN (anillin, actin binding protein)
- RPS4X (ribosomal protein S4 X-linked)
- NDN (necdin, MAGE family member)
- TLN1 (talin 1)
- CEBPG (CCAAT enhancer binding protein gamma)
- CEP164 (centrosomal protein 164)
- ESYT1 (extended synaptotagmin 1)
- SFPQ (splicing factor proline and glutamine rich)
- JDP2 (Jun dimerization protein 2)
- FHL2 (four and a half LIM domains 2)
